Organism: Homo sapiens
Source: Enrichr library L1000 Kinase and GPCR Perturbations
Set type: genes differentially expressed after knockdown, knockout, mutation or overexpression of the named gene
Resource: https://clue.io/

Up-regulated or higher (300):
ABCA11P, ABCC8, ABCD1, ACTG1, ADAMTS8, ADARB2, ADCY8, AFF2, AGFG1, AJAP1, AMBRA1, AMHR2, ANKRD26, ANO2, ANP32CP, APBA1, APBB1, AQR, ARHGAP28, ARHGAP33, ARMCX4, ASH1L, ASIC3, ASMTL-AS1, ATN1,
ATP2B3, ATP6V0A4, ATXN7L1, AURKC, AVPR1A, B9D1, BAZ2A, BRSK2, C3orf36, CACNA1A, CACNA1G, CAPN10, CARD14, CASKIN2, CCDC40, CCDC9, CD22, CDC42EP4, CDK5R1, CDKL5, CDX4, CEND1, CFTR, CHD3, CHD7,
CHRNB3, CLCN6, CLK3, CLSTN3, CLTCL1, CNTFR, COG2, CPA2, CPSF7, CREBBP, CTAGE11P, CYP2U1, DAB1, DCLK2, DELEC1, DHRS12, DHX29, DISC1, DLGAP1, DMC1, DOCK9, DPF3, DRD5, DUSP21, EEF1B2,
EEF1G, EFHC2, EIF1B, ELAC1, EMX1, FBXW10B, FFAR3, FLT3LG, FMO6P, FN3K, FOXH1, GAB1, GABRA3, GAS8-AS1, GCM1, GCM2, GJA9, GOLIM4, GPR12, GPR50, GPX5, GRID2, GRIN2C, GRM4, GSN-AS1,
GTPBP1, H2AZ1, H2BC15, H2BC3, H3C1, H4C1, H4C13, H4C2, H4C4, HAPLN2, HCFC1, HCN4, HDAC6, HOXA6, HOXA7, HRH3, HSPA1L, HTR7, HUWE1, HYAL4, IL12A, IL12RB1, IL15, IL26, ILF3,
IQSEC3, ITGB1, ITGB8, KCNA2, KCNAB3, KCNC3, KCNH6, KCNK15, KCNN1, KEAP1, KHDRBS1, KIR3DX1, KLHL35, KPNA2, KRT38, KRTAP1-3, KRTAP5-9, LCMT2, LCN1, LFNG, LILRA3, LOC100134713, LOC157562, LOC284244, LOC440792,
LOC644450, LRRC23, LRRC42, LY6G6E, MAGI1, MAML1, MAML3, MAP2K5, MAPK8IP3, MAPK9, MATN1, MBD1, MBD2, MEAK7, MECP2, MEF2D, METTL25B, MGAT3, MIP, MMP15, MOS, MPIG6B, MSH3, MTHFS, MTOR,
MYO7B, MYOD1, N4BP2L1, NCR1, NECTIN1, NF1, NME1, NOL12, NSUN7, NTN3, OPA3, OR10C1, OR12D2, OR1F2P, OR2F1, OR2J2, OR7A10, PAQR5, PARVA, PCDH11Y, PCDHGA9, PDE6A, PDX1, PHTF1, PITX3,
PKNOX2, PLA2G2E, PLEKHH3, PNLIPRP1, PPP4R2, PPT2, PRAMEF12, PRCC, PRDM5, PRKD1, PRMT8, PRRG3, PSPN, PYGO1, QPCTL, QSER1, RAB40A, RAG1, RAPSN, RARB, RASSF9, RAX, RBM26, RCVRN, RFX1,
RIF1, ROBO4, RPA4, RPAP1, RPL13A, RPL24, RPL29, RPL8, RPS14, RPS15A, RPS16, RPS27A, RPS28, RPS7, RRH, RS1, RUNDC3A, S100G, SARS2, SCN4A, SDK2, SEC23IP, SH2D3C, SHOX, SIK3,
SIRT3, SLC8A2, SLC9A3, SMAD6, SNRNP27, SON, SPANXC, SPR, SRC, SREBF2, TACR1, TACR3, TBC1D17, TBCD, TFDP3, TMEM74B, TMSB10, TPT1, TRIM3, TRPC2, TRPC4, TSPY1, TUBG2, UBE3A, UBOX5,
UBXN1, UBXN4, URB1, UTF1, VDAC1, VIPR2, WDR55, WIZ, WNT6, YY2, ZBTB7A, ZIC4, ZNF10, ZNF154, ZNF157, ZNF235, ZNF263, ZNF384, ZNF407, ZNF556, ZNF606, ZNF771, ZP2, ZXDB, ZZEF1

Down-regulated or lower (300):
COX10, NOX3, IKZF2, PPP1R11, RPL3, FBXO4, KIFBP, DNAAF8, PGK2, RUNX2, ODF1, MYH15, BRDT, SMCP, CDKL1, FETUB, PRM2, SIX6, DCAF1, MROH7, ASTE1, PMFBP1, PCDHGB5, GOLGA8G, OTOR,
LHCGR, PRKACG, ZNF471, TWF1, LOC1720, KIAA0087, KXD1, RPL18, LOC220077, KIAA0408, MAK, SPATA1, CYP2D6, CD2BP2, ACSBG2, GNL3L, FASLG, CLDN14, PSME3IP1, ADCY10, BAP1, DBR1, CYLC2, TREM2, SLC25A16,
TCP11, CT62, ATP5F1B, PPIC, EIF4G2, DDX4, SCIN, ADAM5, FAM66D, ZNF286A, SLC2A8, PPARGC1A, OR7E87P, KALRN, CNGA3, VPS16, SPOUT1, MGAT4A, CCHCR1, ELK4, KIR2DL1, KRT35, COA7, SPAM1, ZCWPW1,
IL18RAP, BUD31, IZUMO4, DNAH9, CHRNA6, SPO11, CEP164, PTPRO, WRNIP1, ABCD4, CEP97, CHRNB4, CLN8, ANKRD7, LOC100505960, PCIF1, IBTK, TSR2, UBQLN3, RBMS2, THOC5, ACADS, NME8, IL9R, GSG1,
CPN2, GSDMD, CDHR2, OR7E24, GNAT3, PPIA, VGLL4, GPR85, IFNA2, DDR1-DT, RASSF1, CETN1, SLC22A13, CCZ1, KIR3DL1, ZNF343, IFNA16, PTGDR2, AP1B1, TBC1D30, TAS2R7, OPRM1, KCNJ5, MLYCD, PGGT1B,
KPNA1, HSD17B3, RPGRIP1, CSNK1G1, TAB1, MC2R, ZSCAN9, CYLC1, ACOT11, SLC6A2, SYK, ACSM1, FAM131A, APC, TEP1, MMP20, POLR2C, CDKL2, XIAP, NLRX1, INSL6, ZNF165, DBH, TOP3A, CBFA2T2,
SLC4A4, LINC00837, LOC100507009, PSMF1, PPEF1, HRH4, TADA3, ADAM18, SOX5, NKIRAS2, SLC4A7, SEC14L4, LYZL6, CHST5, SLC25A31, WWP2, TRADD, HFE, PRSS53, TUBA8, RGS6, INE1, UBE2D4, TNPO2, HEMK1,
P2RY1, P2RY13, INSRR, ZNF484, USP49, PTGIR, PHF20, RAD23B, STRADA, UBC, TIGD6, CACFD1, TGIF2, SH2D3A, IMPG2, AP4E1, LPAL2, UNC5B, ZSCAN26, PARD6A, SYCP1, PHF7, ADRA1A, ENTPD5, CHPF2,
NUDT7, KNL1, AKIRIN2-AS1, CEP152, MASP1, OR2C1, GCC1, COL4A3, SHCBP1L, SCLY, EIF2S1, LINC01558, CRCP, TSBP1, ULK4, ZNF816, EPHA3, HPGDS, SNX6, SLC1A7, C5AR2, HPS6, IGSF6, PKM, CNTN6,
RPL35A, PRPS1L1, PRM1, SHBG, TUBA1C, BZW2, KRT84, SLCO2B1, VCPIP1, FAM224A, ZNF44, PDCL, OXCT2, MBTD1, PSORS1C1, MPL, OVOL2, RAB7A, FARS2, RRAGA, ARHGEF26, RBM34, SLC68A1, RGSL1, PARD6B,
CMKLR1, KCNJ14, GGA1, FAM153A, ASB6, MAX, SLC67A2, FRMD1, ABCC6, CCDC85B, HPSE2, LOC400084, CCDC71, HCRTR2, NF2, FSCN3, SHROOM2, RBM48, OSTF1, TTLL5, CHIT1, DHX16, AKAP4, COMT, HUNK,
MSR1, AKAP11, MAGEC3, PRY, SPN, MYCNOS, LRRC37BP1, HMOX2, LDHAL6B, EPM2A, ZKSCAN3, OR3A3, SLC39A9, DDX28, ZNF324B, ZMAT5, ASS1, ST14, PLSCR2, CDC5L, SLC22A7, PCDHB8, NSD3, DEDD, TRPC3

Set: STK38L knockdown 96h MCF7
